# valproic acid-1214

Organism: Homo sapiens
Source: Harmonizome dataset CMAP Signatures of Differentially Expressed Genes for Small Molecules
Set type: small molecule perturbation
Association: gene-small molecule associations by differential expression of gene following small molecule perturbation
Measurement: gene expression by microarray

Increased expression (97):
THRAP3, UBTD1, URB1, UGT8, ATP7A, DNAJB12, CA5BP1, MACF1, HIC2, CYP39A1, PLEKHO1, SFTPC, MERTK, PTPRB, TRMO, TMT1A, MAN1C1, EGR2, NXPH4, CHN2, PDGFB, NFATC4, RAI2, HEG1, LRFN3,
TBXA2R, SYT17, TMF1, PDE10A, LRP1, UEVLD, GAL3ST4, PTPN18, IRGQ, PBX1, SOSTDC1, DNAAF1, TBC1D22A, AMDHD2, MAP1A, SCD, TIMM50, FYN, BICC1, IGHG1, LAMA4, CASP1, ANK3, CD40, AP1S1,
TRPM4, TUT1, ATP11A, CTSZ, IGHM, APC, CDKN1C, ST6GALNAC4, HRH1, CA12, SLC30A1, ICA1, PBXIP1, TBC1D30, FAM174B, SYT11, PAIP2B, GSK3A, CXCR4, SLITRK5, STON1, L3MBTL1, CACNG1, CDH7, RPP25,
CEP250, IGFBP5, CNOT8, RGS14, STK4, SMPD1, TCF7L1, TRABD, STAT4, TUSC2, RGCC, PLSCR4, NPR3, PSMB9, TRAF2, SUPT20H, HLA-DMA, SERHL2, GABARAPL1, EYA4, GNAZ, STX16

Decreased expression (98):
AEN, AGMAT, ALG12, ANXA2P3, ARAF, ARMC6, BMP2, BTC, CARD8, CENPQ, CLCN5, CNPY3, CNTNAP3B, CSGALNACT1, CTDP1, CTSF, DEPTOR, DSPP, ELP6, EOGT, EVPL, FGD1, FSD1, GALT, GDPD3,
GMEB1, H2AC13, HINFP, HIRIP3, HOXA2, HPS6, IFT54, INCENP, IREB2, KPTN, LOC100127972, LRCH3, MAGEF1, MICAL3, MILR1, MMP9, MOCS3, MTERF4, MTG1, MUM1, NDP, NHERF1, NR1H2, NT5DC3, OSGEPL1,
P2RY6, PHC1, PIK3R2, PIM2, PIP5K1C, PLEKHA2, PLEKHM2, POLH, POMT2, PPRC1, PTDSS2, PTGFR, RARS1, RNF122, RPS17P5, RPS6KA4, SCAF8, SCML2, SCN9A, SCUBE3, SF3A2, SNPH, SP140L, SPSB1, STEEP1,
TAF4B, TAGLN, TIMM22, TINAGL1, TMEM254, TNFSF15, TNRC6B, TRIM58, TRPM2, TWNK, UBXN8, USP6NL, VCPIP1, VPS33A, WASF1, XAB2, YEATS4, ZNF205, ZNF280D, ZNF324, ZNF552, ZNF696, ZNF787
